Organism: Homo sapiens
Source: Harmonizome dataset LINCS L1000 CMAP CRISPR Knockout Consensus Signatures
Set type: gene perturbation
Association: gene-gene associations by differential expression of gene A following perturbation of gene B
Measurement: gene expression by L1000 assay

Increased expression (250):
LSM5 DNAJA3 MAP7 CA2 LGALS13 MOCOS XPO7 PMP22 LUM PLPP2 BST2 LGALS3BP PODXL CXCL8 RTN2 HSPB8 NIBAN1 AGT SYNM HSPA1A RET OLFML2A SOX9 MMP3 STC1
AKAP8 GAL CXCL10 FRS2 ACKR3 PROM1 LIMCH1 TNC L1CAM MMP1 PRDX2 ACTB CNTN1 CXCL1 PXDN FCGBP CD36 GABRE PAX6 TENT5A NES LAPTM4B SST TFRC HEY1
GBP1 NR4A2 DCHS1 AIM2 POSTN PCDH17 GNAS OXTR CD40 PLAT FABP4 C3 TSPAN3 SPAG6 PIEZO2 NAV2 CEBPB NOLC1 KRT17 FOXF2 C1S COL15A1 CALML5 PITX1 IKBKE
SERPINB4 ACTG2 ISL1 RND3 CNPY3 CX3CR1 IFIT1 IFIT3 MEN1 TGFBI TNFRSF10B SLITRK5 THBD CD55 ABLIM1 LAMB3 DDR2 TMEM45A CHMP7 SOX11 SLC4A4 MXI1 CAVIN3 DST LOXL2
CSDE1 SERPING1 SDCBP SRSF1 TPD52 IFI27 CFB GBP2 GTPBP2 CGA C1QA EPB41L3 ASPH S100A10 SLC39A6 RBMS1 DKC1 IL6 PSCA SLC20A1 ADAMDEC1 GRK5 GNG11 HOMER3 ARFIP2
OBSL1 MARCKS ANOS1 HBEGF PAPOLA CCDC68 ATP6AP1 SLC39A14 HOMER2 MYO1B HSP90AB1 ADAMTS5 CLCA4 MYC LIMA1 COL6A1 HSPA5 MFAP4 TNS3 ITGB2 YME1L1 CXCL9 LEPROTL1 KBTBD11 CXCL11
LCP1 FOSL1 MED1 PHF10 MAPK6 FABP7 CNOT7 PSMA7 UBE2Z NCSTN ETS2 MPDZ RIN2 AGAP1 IL32 FOSB IL24 ZWILCH XAF1 SKIC2 FABP5 ELL2 LARP1 MFSD12 MAB21L1
NLGN4X CXCL14 SLC43A3 MXRA5 SLC75A1 CXCL2 DENND2A CCT5 GPNMB HACD1 AHNAK2 CHD7 SPRY2 UBE3B EPHA2 GSN IRS2 KHDRBS3 PFKP POPDC3 PTPRZ1 COPA SNRNP70 NNT HOXA5
SERPINB1 MX1 HSP90AA1 AQP3 HSPA9 AURKB C1QB COL9A2 RHOBTB3 CXCL6 MTUS1 SLC18A1 EDN3 HNMT MRPS30 TNPO2 GNA13 ANK2 FOXF1 NIT1 NOP2 CH25H IL13RA2 RASIP1 LGALS8
RELB PKD1P1 PFKFB3 CARMIL1 COG7 IDO1 RSAD2 PRR16 COL4A5 TENT4A MVP VLDLR SNCAIP DUSP10 ADO F3 CXCL13 LMAN1 RBM39 KTN1 STEAP3 MYOF CXCR4 CALML3 GDI1

Decreased expression (249):
NFATC3, PCP4, HOPX, NUDT11, AGR2, SYT1, CD9, TMT1A, QPCT, FBXO11, FGFR3, FXYD2, CYP1B1, DCXR, SIRT3, FCN1, SLC3A1, XYLT1, BLNK, ID4, SCNN1A, LAMP5, STEAP1, F2RL1, TMEM106B,
ENC1, CSTA, NRGN, IKZF1, SERPINA1, RHOB, CLEC11A, ZNF329, ATP8A1, CYFIP2, BGN, AKR1C3, ICAM2, TMSB15A, LEF1, HOXC6, AGTR1, TESC, THY1, LTF, EMX2, ALDH1A1, ERAP2, UCHL1, CYRIA,
PCCA, BANK1, NPTX2, AMH, IGFBP5, S100P, ZNF277, CAMK2N1, COL4A3, CD52, CTSK, DLK1, ZMAT3, CKS2, MZB1, NAP1L3, GALNT12, ZNF226, AKAP7, ZFP36L1, SORL1, FRG1, LBH, CHRDL1, LRRC17,
LMO3, CYP4F3, ZNF124, POLR2L, PTK2B, HSPB1, SLC16A4, MAGEH1, H2AC25, RAB40B, SPOCK1, IL1R1, MGP, CDH1, SSBP2, FKBP14, CDC42EP3, PDE9A, ATP6V0D1, POU2AF1, LDB2, TSPAN13, TP53I3, HERPUD1, SERPINB9,
TSPAN7, OPN3, CLIC3, PPP3CA, ABAT, TCL1A, ACSM3, NEDD9, CD48, COL5A2, CENPU, PLCB1, ZNF217, SPINT2, ECI2, ZBTB18, SFN, EAF2, DDHD2, BPHL, ETNK1, MALL, ALDH5A1, SLC1A1, HMGB3,
ACAT1, FKBP1B, RBM47, SC5D, TCEAL1, APOBEC3G, MS4A1, FLRT3, ITM2C, JCHAIN, RLN2, EPCAM, ADK, AOC1, C2CD2, RAD51AP1, VCAN, ARHGAP6, FASN, BBLN, NIPSNAP2, FAM111A, MSMB, CAMP, ABCC4,
SPARC, HBB, JADE3, PRKACB, H2AC8, HGD, TBPL1, PRIM1, TPSAB1, AMACR, LSP1, SNAP25, DNTT, TMEM38B, RWDD1, FOLR1, NEK2, H1-2, DPEP1, POMZP3, ZNF551, PDP1, AEBP1, LIPT1, TMEM243,
HEPH, DNAJC15, MRTFB, SULT1C2, ANKRD6, FXYD3, ELF3, CRYM, C7, IL2RG, TRIM68, RDH11, SKAP1, GRB14, ALDH2, ATP8B1, DPYSL2, F5, IRF6, TMEM50B, TACSTD2, TXNIP, MAGEB2, MPC2, TBL1XR1,
PLPP3, BCR, ADAM9, PLPP1, SFTPA2, TNFSF13B, SOCS2, SLC15A2, PENK, CYP4B1, HADHA, IFT20, LGSN, RFNG, HMMR, PTPN4, FST, ST6GAL1, ARMCX2, RASGRP1, EIF1AY, FGGY, SPATS2, DIRAS3, MERTK,
CEACAM6, TPD52L1, MIPEP, LPGAT1, AQP9, SMURF2, PEG3, CYCS, TRAPPC6A, EAPP, COMP, PPP2R3C, SMIM8, F2R, RCBTB2, CYBA, CRIP2, CLDN10, PPM1B, NPC2, ASMTL, TP53TG1, OSBPL8, TNFAIP8

Gene list: ALDH9A1
aldehyde dehydrogenase 9 family, member A1. This protein belongs to the aldehyde dehydrogenase family of proteins. It has a high activity for oxidation of gamma-aminobutyraldehyde and other amino aldehydes. The enzyme catalyzes the dehydrogenation of gamma-aminobutyraldehyde to gamma-aminobutyric acid (GABA). This isozyme is a tetramer of identical 54-kD subunits. [provided by RefSeq, Jul 2008] (NCBI Entrez Gene Database, 223)
Link: https://ncbi.nlm.nih.gov/gene/223
